Organism: Homo sapiens
Source: Enrichr library LINCS L1000 Chem Pert
Set type: genes differentially expressed after treatment with a drug or compound
Resource: https://clue.io/

Up-regulated or higher (47):
TIPARP, EYA2, EIF5A, CUL9, ANK1, ULK2, NPM1, EPB41L1, MTF2, IL16, ACRV1, CDK5R1, ARHGAP33, BNIP3, CLEC7A, ADCY9, ITGA10, FFAR2, CD247, MPP3, ERAP1, CD80, HNRNPA3, HBB, ARHGAP32,
TGM3, LEPR, SMAD3, AFF3, KBTBD11, CCHCR1, LRIT1, CLN5, DPM2, CD47, ANXA11, WIPI1, EPHB2, RGS10, NPR2, PPP6R3, ADRA1A, MBNL1, ALMS1, DGCR6L, ITGB4, ACKR4

Down-regulated or lower (26):
- KCNN1 (potassium calcium-activated channel subfamily N member 1)
- AQP1 (aquaporin 1 (Colton blood group))
- CARMIL1 (capping protein regulator and myosin 1 linker 1)
- PTPN21 (protein tyrosine phosphatase non-receptor type 21)
- MPC1 (mitochondrial pyruvate carrier 1)
- SH3BP5 (SH3 domain binding protein 5)
- COPZ1 (coat protein complex I subunit zeta 1)
- BABAM2 (BRISC and BRCA1 A complex member 2)
- CASP6 (caspase 6)
- GAPDH (glyceraldehyde-3-phosphate dehydrogenase)
- MAN2B1 (mannosidase alpha class 2B member 1)
- FAM20B (FAM20B glycosaminoglycan xylosylkinase)
- CD40 (CD40 molecule)
- ALDOB (aldolase, fructose-bisphosphate B)
- AMDHD2 (amidohydrolase domain containing 2)
- ADAM10 (ADAM metallopeptidase domain 10)
- ACAA2 (acetyl-CoA acyltransferase 2)
- GYG2 (glycogenin 2)
- ALPK1 (alpha kinase 1)
- ANO2 (anoctamin 2)
- PCSK5 (proprotein convertase subtilisin/kexin type 5)
- XBP1 (X-box binding protein 1)
- GAP43 (growth associated protein 43)
- ADAM23 (ADAM metallopeptidase domain 23)
- CYP2J2 (cytochrome P450 family 2 subfamily J member 2)
- ASPH (aspartate beta-hydroxylase)

Gene list: CPC015 A549 24H-danthron-10.0
